Organism: Homo sapiens
Source: Harmonizome dataset LINCS L1000 CMAP Chemical Perturbation Consensus Signatures
Set type: small molecule perturbation
Association: gene-small molecule associations by differential expression of gene following small molecule perturbation
Measurement: gene expression by L1000 assay

Increased expression (215):
CXCL2 FAM149B1 CFH TMT1A IRAK4 APOA4 EMC6 ZNF785 GCFC2 PTPN2 BTN3A1 HFE CRTC1 GABRR2 FEZ2 TOR3A LYRM9 ZIC1 MRPL52 BABAM1 IL6 CXCL8 TRAPPC3 SLC10A3 IGF2BP3
PRKAG1 MTHFSD FASTK SLC25A24 RNF170 PACS2 ATPAF2 RALGDS MRTFB PLCB2 TMEM260 CREBL2 LZTFL1 CCL13 FPGS DNAJC24 CLEC10A ZW10 SPX DIO3 DERL2 PRMT7 ULK2 APPBP2 ICAM3
B9D2 FZD1 PTPN21 ATRAID C1R AMH UTP14A CIRBP KLHL27 C1orf54 CXCL13 PDIA2 ADCK2 BCKDHA MEAF6 CGA ANXA7 GTPBP8 AAGAB NOS2 CSTF2T BLK NDRG2 CRTAP SNAPC1
CRYBB3 PARL ZNF576 PCDHA5 NUCKS1 CPPED1 HEMK1 GCA COX11 SPAG16 LPAR2 IPCEF1 DNASE1 FAM32A KLHDC4 TM4SF20 C1GALT1C1 BTN3A3 ADCY3 GMCL1 ACKR3 KLF5 ZMYM1 GNG10 CLIC2
ATP9A DYNC1LI2 SLIT2 VPS4A ANKRD40 PAOX KCNIP2 LSM5 FAM3A CA11 HNMT CENPI NSL1 CLU RPS15A CSF3 RNASE1 MSL3 ZSWIM1 STAMBP OSGEP DARS2 RPL23A POLR2H DCUN1D1
SCNN1D SFT2D2 DMBT1 VSIG10 SNX4 UNKL ZNF652 CCNA2 ECEL1 FBXW4 FBXL15 RDH14 TCEAL1 CX3CL1 FARS2 KYAT1 PLA2G4A ZNF76 GNG11 ETV1 FERRY3 C6orf47 BATF NTRK2 BCL6
SOCS3 ICAM1 SLC25A12 CPS1 CCDC106 PMCH CYP2A13 TMEM106B MARCHF1 ST7L HADHA SEC24C CEACAM3 PTGFR PIGK HOXA10 DNASE1L2 MAPK8IP3 HCCS FPGT SOD2 SEC22A C1D RPAP3 ACSF2
ALOX15 CXCL1 UNC50 PAPPA TTC23 VIPAS39 AIP USE1 RGL1 BACE2 PAPSS2 SMAD6 KCNC2 GMFB MYO19 NEMF NCALD NHLRC2 IGFLR1 MCUR1 ENOX2 SMARCE1 PDSS2 ICOSLG NUP54
CLPS P2RY6 FRG1 SASH3 LRRC40 PRPS2 GPD1 CLBA1 FZD8 ZNF839 PCDHB13 GATC CLDN5 POGLUT2 CLEC3B

Decreased expression (230):
CDKN1A GNAS GDF15 RASGRP3 SLC7A1 S100A10 FAM120A GSPT1 ATP1B3 HMGB1 SPTBN5 YBX1 MACROH2A1 ACSL6 TARS1 PROSER1 IKZF3 SDCBP HIGD2A LARP1 TCP1 ENO1 IQGAP1 PRDX1 MDH2
NPM1 LRRC59 EIF4A3 KCNAB2 PABPC3 BTNL2 NME1 SNRPF VDAC2 MARS1 RUNDC3B SRM UBAP2 IFNA10 HSPA9 ATP5F1B TRIP12 ALPG SIRT7 P4HB PACC1 FAU S100A11 KANK1 GPR75
SEC31A FBXL7 HRK HK1 IFNA14 MCM3 XRCC5 ACSBG1 PYCR1 IARS1 TOP1 KCNA3 SLITRK2 ZFAND5 RAB3B TKTL1 AEN HSD17B4 JAK1 FARP1 SLC47A1 EPHB4 PARD3 EIF6 PKD1P1
REEP2 MICA SEC13 CFAP44 DDX3X HMOX1 AP3B2 KCNB1 CCT8 SLC16A1 IFNA21 CS IFNA4 TPI1 PATJ NPLOC4 HBS1L CCT2 KLHL21 GPR4 ELOVL2 ST3GAL6 ZNF215 HNRNPAB PARP4
EIF3H CD5 RAPGEF4 NT5C3A RPGR TCEA1 CUL3 CDK7 CD27 RARS1 CD37 DDOST FOXE3 RAB30 ZNF385D KCNE4 S100A14 RPN2 RHOA CSNK1A1 SLC22A2 NPPA MYH15 CNTNAP1 ELF1
PSG3 ANXA5 PPP1R3C SLC3A2 ESD ARPC2 TNRC6B RORA SYN3 TMEM50A PLIN2 CTAGE11P PRMT5 PTBP1 GLUD2 PCBP1 FOXK2 OSBPL10 IFFO1 ZC3HAV1 RPUSD2 STRAP ATF7IP BTBD18 DYSF
UBR4 MAGEA4 WDR74 SCRN1 RGR METAP2 IFIH1 RAPGEF2 TADA2A NPIPA1 ARHGAP32 WNK1 AHNAK SYBU TCP10L ZNF682 TESMIN HSPB1 YWHAZ CDK5R2 CNOT1 CDH13 AMELX MTREX ASMTL
STK24 CERS2 TSPO2 MAPK1 SLC7A5 RNF10 FAM234B EIF4H RRP1B SLC22A11 TUBB2A HSPH1 HNRNPC LAG3 CLIC4 CYP2J2 CSF3R TARDBP EIF5A TUBB6 MMP11 BZW2 IMMT PGD FOCAD
MCHR1 DNAJB2 DZIP1 USP34 COPA PABPC1 SH2B3 MYB SLC35F2 ZNF207 PLOD3 ASAP1 NFYA SH3BGRL3 SERTAD2 CHST15 EPRS1 SPARC EPB41 CANX ENTREP1 TFG CACNA1C HSP90AA1 UCP1
PDHA1 CD74 DNAJA1 ARMC9 TRIB3

Set: BRD-K00557942
